# Paxillin Genomic Networks Pc3 GSE131730 1

Organism: Homo sapiens
Source: Enrichr library RNAseq Automatic GEO Signatures Human
Set type: genes differentially expressed between conditions of a GEO RNA-seq study

Up-regulated or higher (250):
MXD3, FOXA2, CSRP2, TRIP13, PCOLCE2, PXN, CGGBP1, ZWINT, KNSTRN, USP13, KIF14, MYD88, SUMO1, TMBIM6, LMNB2, MCM5, SRGAP2, REEP4, CREG2, CCDC50, GPX8, POM121, TOP2A, GINS2, CBX1,
KCTD20, PKP1, TMEM200C, TYMS, NTN4, GPR4, PRKCI, GBX2, AP2M1, RAB15, FBXO43, OSBPL6, AC013461.1, PHGDH, CRYBB2P1, P3H2, NECAB2, HKDC1, MTMR4, PPARD, BICC1, EI24, LIMS1, VPS25, C18orf54,
RP11-293I14.2, WIZ, NRGN, E2F8, PPP2R1B, NAPEPLD, TULP3, POC1B-GALNT4, SYDE1, NKAP, TTK, HAS2, NPY1R, CMTM3, CDCA5, FZD4, FOXD1, CKS1B, FAR2, LHFPL6, POLR2G, TAF13, CHST3, NCBP2, DPYSL3,
MLLT1, CALB1, SPATS2, MATN3, GLYR1, OLFML3, CDCA3, LONRF2, ESM1, TUBA1B, EMP1, XRCC5, NCAPH, FAM47E-STBD1, ATP8B2, TK1, HCCS, KIF11, RIN2, UNC5D, GAS2L3, CDC6, TMCO1, RP11-415I12.2, MCFD2,
NUF2, ERRFI1, NOG, RAB23, AC004980.7, SPOPL, NAP1L1, CDC25C, KCNMA1, TGM2, CHRAC1, MYBL2, PRICKLE1, AMD1, FLG, SLC44A2, AMIGO2, CEP57, ERFE, CRKL, SMARCE1, PAK4, SERPINE1, AMMECR1L, DUSP7,
NUP58, COL6A3, SLC25A43, RNF182, TUBB4A, POLR2D, NAP1L3, PCNP, CDK1, NCAPD2, PAX9, RIPPLY3, EEIG2, DNAAF10, KATNAL1, CETN2, ZFAND3, SKA2, NEK7, TGFB1I1, SHCBP1, YKT6, SOX21, GINS1, LRRC8C,
DTYMK, AC004980.9, C2orf68, DOK3, PROKR1, FBXO5, TBX20, CTNND2, FZD8, LZIC, FABP4, GLI2, NEGR1, ZHX3, PAICS, EEF1AKMT3, PDE4A, OSBPL9, JAZF1, CDCA4, CDKN2C, SLC25A6, ERCC6L, PXDN, LRRC15,
TP53I11, FBLN1, TMEM109, KIFC1, PNP, ESPL1, PRKX, BCL2A1, RSL24D1, NFIC, UBE2SP2, ASF1B, TTL, NUSAP1, MPP2, AC004231.7, MRPL19, CENPO, INCENP, TCF3, TMEM47, DUSP19, PRPS2, FOSL1, PALM3,
NCAPG, KIF15, AKT3, ZDHHC18, UCK1, MTFP1, FANCD2, RASSF2, FUBP3, C1QL4, KPNB1, EIF4EBP2, UBE2V1, HTRA3, BLOC1S2, OAZ2, SEPTIN3, ILK, PFKFB3, S1PR1, KIF18B, MRGBP, IQGAP3, RP11-298I3.5, MOSMO,
SACK1D, HSPB1, HSDL1, ASB1, ITGA4, FOXM1, GNB4, CSNK1G3, POLR3G, OXSR1, ANKH, DOCK1, NDST3, MAP7D1, UBE2QL1, PLCXD3, CCDC167, C4orf46, RCN2, PEMT, BCL7B, CRIP1, MELK, UBE2C, PODXL

Down-regulated or lower (250):
ACSL5, ADGRF4, AGT, ANKRD22, ANKRD33B, APOL1, APOL2, APOL3, APOL6, AQP11, ARHGEF16, ARRDC4, ARSD, ASAH1, ASB13, ATP10A, B2M, B3GNT3, BATF2, BSCL2, BST2, BTN3A1, BTN3A2, C11orf52, C11orf71,
C18orf32, C1orf116, C1QTNF1, C4B_2, CARINH, CASP1, CBLC, CCR2, CCRL2, CDC42BPG, CDH1, CEACAM1, CFH, CGNL1, CLCN4, CLIC3, CMPK2, COL17A1, CPVL, CRB3, CYREN, DDX60, DENND1C, DENND2D, DGAT2,
DHRS3, DISP2, DTX3L, ELL3, ENPP4, EPCAM, EPHB6, EPSTI1, ERAP1, ERBB3, ERLIN2, F11R, FAAH2, FBXO6, FNIP2, FUCA1, GALNT3, GBA1, GBP1, GBP1P1, GBP2, GBP4, GMPR, GOLT1A, GPR87,
GRB7, GSAP, H2BC21, HCG4P5, HELZ2, HERC6, HLA-B, HLA-C, HLA-F, HPS1, HS3ST1, HSH2D, IFI27, IFI30, IFI35, IFI44, IFI44L, IFI6, IFIH1, IFIT1, IFIT3, IFITM1, IFITM3, IGSF8, IL15RA,
IL1R2, IL23A, IL7, IQANK1, IRF6, IRF7, ISG15, KRT37, KRT75, KRT80, LAMA4, LAMC2, LAMP3, LAMP5, LEPROT, LGALS3BP, LGMN, LIPA, LIPH, LLGL2, LPAR2, MAP2, MARVELD2, MEST, MT-ND4L,
MT-ND5, MTND2P28, MTRNR2L1, MTRNR2L10, MTRNR2L12, MTRNR2L6, MTRNR2L8, MX1, MX2, MYO18A, MYO5B, MYORG, NEU1, NHLRC3, NLRC5, NWD1, OAS1, OAS2, OAS3, OTOGL, OTUB2, PAPLN, PARP12, PARP14, PARP9,
PCYOX1L, PDK4, PHF11, PI3, PKP3, PLAAT4, PLEKHA4, PLIN4, PLSCR1, PPIC, PPT1, PRSS8, PSD4, PSMB10, PSMB8, PSMB9, PSORS1C1, PTK2B, PWP2, RAB11FIP4, RAB17, RASSF6, REEP6, RGS14, RGS6,
RIGI, RILP, RNF170, RNF43, RP11-693N9.2, RP11-795F19.5, RSAD2, RTP4, S1PR2, SAMD9, SAMD9L, SCML1, SECTM1, SERPINA1, SERPINB1, SHISA5, SIGIRR, SLC12A7, SLC15A3, SLC22A4, SLC27A2, SLC30A1, SLC43A2, SLC52A3, SLPI,
SMPDL3B, SP100, SP110, SP140L, SPATA2L, SPINT1, SPINT2, SRPX2, ST6GALNAC1, STAT1, STX3, TAP1, TAP2, TAPBPL, TFPI, TINAGL1, TLR2, TM7SF2, TMC6, TMEM140, TMEM229B, TMEM35B, TMEM61, TMEM62, TMTC4,
TNFSF10, TNFSF13, TNNI3, TPCN1, TRANK1, TRIM21, TRIM22, TRIM34, TRIM69, TSPAN1, TYMP, UBE2L6, UGCG, UNC80, UNC93B1, USP18, VAMP8, VDR, VSIG10L, WNT4, XAF1, XKR9, XXBAC-BPG246D15.9, ZBTB42, ZNFX1

Study: GSE131730
